Organism: Homo sapiens
Source: Enrichr library RNAseq Automatic GEO Signatures Human
Set type: genes differentially expressed between conditions of a GEO RNA-seq study

Up-regulated or higher (250):
ABCA1 AC104651.2 AC113404.1 ACOX2 ACTA2 ACTBL2 ACTG1P11 ACTG1P17 ACTG1P2 ACTG2 ADAMTS20 ADTRP AEBP1 AGAP9 AHCYP7 ALOX5AP ALPK1 ANKRD30B ANXA1 APOL6 ASPN AXL AZGP1 AZGP1P1 B2M
BGN BST2 C1QTNF3-AMACR C1QTNF5 C3 C3AR1 CAMK1 CAPG CCDC14 CCDC191 CCDC80 CCN2 CCNL1 CCR5 CD109 CD9 CDH11 CDH13 CDK6 CELF2 CFAP44 CFAP69 CILP CLK1 CNBP
CNOT2 COL11A1 COL1A1 COL1A2 COL3A1 COL5A2 COL8A1 CPXM1 CTC-512J14.7 CTD-2313D3.1 CTD-2538A21.1 CTSS DAB2 DAZAP2 DDIT3 DDX3Y DDX60 DDX60L DERA DHX58 DTNA DTX3L DUSP6 DYNLT1 EEF1A1P5
EFEMP2 EIF2AK2 ELAPOR2 ELK3 EMB EMP1 ERAP1 FAP FAR2P2 FAR2P4 FBLN2 FBN1 FCF1P6 FSTL1 FXYD3 FXYD6P1 GAGE13 GAGE2E GALNT7 GAPDHP51 GATM GNG2 GPR34 GPX1P1 GRIA3
H3-3B HERC6 HLA-A HLA-B HLA-C HLA-F HNRNPA1P18 HNRNPA3P15 ID4 IFI27 IFI35 IFI6 IFIH1 IFIT1 IFIT2 IFIT3 IFIT5 IFITM1 IFITM2 IFITM3 IGFBP7 IGHVII-44-2 IQCK IRF9 ISLR
ITGA10 ITGBL1 KLF3 LAMP3 LAP3 LGALS3BP LPIN2 MAGEA1 MARCKS MEDAG MMP14 MMP2 MRC1 MSN MSNP1 MX1 MYL12A MYL12B MYL6 MYO1B NCF2 NCF4 NCKAP1L NID1 NMI
NPM1P49 NRP1 OAS1 OAS2 OAS3 OASL OGT PAH PARP10 PARP14 PARP9 PCSK5 PDIA3P1 PFDN5 PFN1P10 PGAM1P2 PI16 PLEK PLSCR1 POTEKP PPIAP22 PPM1K PRRX1 PRUNE2 PSMB8
PSMB9 PTBP2 RAG1 RAP1BP1 RBMS1 RHOH RIGI RP11-1036E20.7 RP11-231C18.3 RP11-44N17.1 RP11-92C4.4 RP3-510O8.3 RPL23AP42 RPL41 RPL7P14 RPS12 RSAD2 RTP4 RUFY4 S100A6 SAGE1 SAMD9 SAR1AP1 SARS1 SAT1
SERPINA1 SERPING1 SH3KBP1 SHFL SINHCAF SLC16A14 SLIT2 SP100 SP110 SPAG16 SPARC SPARCL1 STAT1 STAT2 STK36 TAGLN TCF4 TFF3 TM6SF1 TMEFF2 TRANK1 TRDMT1 TRIM21 TTC6 TUBA1A
TUBB8P6 UBA7 UBE2L6 USP18 USP32P1 VCAN VEGFA VIM WDR72 WLS WSB1 XAF1 XAGE1A XAGE1B XK ZEB2 ZNF10 ZNF133 ZNF239 ZNF25 ZNF268 ZNF311 ZNF512 ZNF655 ZNF84

Down-regulated or lower (250):
ABAT, ABCA3, ABCB10, ACLY, ACO1, ADPRHL1, AKT1S1, ANXA9, AOPEP, AP2A1, AP2M1, APLP1, ARHGEF17, ATP13A3, ATP2A2, ATP6V0A1, ATP6V0C, ATP6V0E2, ATP6V1B2, BAG6, BAHD1, BAZ1B, BCL9L, BRD4, BRI3BP,
BROX, C2CD2L, CA12, CCAR2, CCL28, CCNF, CDC42BPG, CDV3, CENPF, CERS2, CLCN7, CLDN1, CLPB, CLPTM1, CLPTM1L, CLU, CMTM4, CNOT12, COASY, CPSF7, CRIM1, CXXC5, CYP1B1, DAG1, DEPDC1B,
DHCR24, DHCR7, DHFR, DIAPH1, DLX3, DNASE2, DTL, E2F1, E2F2, EEF1A2, EHD1, EIF4G1, ELAVL1, EML3, ENAH, ENTREP3, EPS15L1, EVPL, EXOC8, FAF2, FAM111B, FARP1, FASN, FBF1, FBRS,
FGFR2, FGFRL1, FJX1, FKBP4, FLVCR1, FN3K, FOXM1, FOXRED2, GATA3, GBF1, GHR, GLDC, GOSR1, GPRIN1, GRIK4, GTF2I, GTSE1, GYS1, H2AX, HDGF, HEG1, HK1, HNRNPL, HNRNPUL1, HNRNPUL2-BSCL2,
HR, HUNK, HYOU1, IARS2, ICMT, IFT25, IGHMBP2, INCENP, INPPL1, ITGB4, IVD, KCNK5, KCTD3, KDM2A, KDM4B, KHSRP, KIF1C, KLRG2, KPNA2, KPNB1, L3MBTL3, LAMC1, LAMP1, LARGE2, LARP1,
LETM1, LMNB1, LRIG1, LRRN1, LRRN3, MAN1B1, MAN2A2, MAN2B1, MANEAL, MAP4K2, MARK2, MARVELD2, MBOAT7, MCCC2, MCL1, MEGF9, MEN1, MGAT4B, MMP16, MPP7, MRPS30, MTA2, MTCL2, MTDH, MTND2P28,
MUC1, MYORG, NFIC, NHERF1, NNT, NOMO1, NOMO2, NOMO3, NOTCH3, NPLOC4, NSD2, OGDH, OSBP, OSMR, P4HB, PABPC1, PCDHGC3, PCP4, PDCD4, PDPK1, PHACTR1, PIK3CB, PLCD3, POLR2A, POM121,
POM121C, PPP1R9B, PRCC, PRKACA, PRKAR2A, PRRC2A, PRRC2B, PTGER4, PTGES, PTPN14, PTPN23, PVR, RAB29, RAI14, RBM20, REEP4, RELA, RNF187, RP11-544M22.13, RRM2, RXRA, SCARA3, SCD, SDF4, SEC24C,
SELENON, SEPTIN8, SERTAD4, SF1, SF3B2, SLC12A7, SLC35E1, SLC39A14, SLC46A3, SLC7A8, SPINT1, SPTBN2, SREBF2, SRGAP2, ST14, STC1, STC2, SUMF2, SYVN1, TACC3, TAF5L, TAOK2, TCAF1, TCF7L1, TENM3,
TFRC, TMEM132A, TMEM139, TNS4, TOB1, TOP1, TOP2A, TP53, TPRG1L, TRIM11, TRIP13, UAP1L1, UBAP2L, UBFD1, UBL3, UBQLN1, UBQLN4, VKORC1L1, VPS26B, VSIG10L, WDR26, WWC1, WWC3, ZDHHC5, ZNF512B

Set: Class Gata3 Reprograms Gain GSE99479 13
Study: GSE99479
